Set: TRAF3IP3
Species: Homo sapiens
Database: Harmonizome dataset LINCS L1000 CMAP CRISPR Knockout Consensus Signatures
Description: TRAF3 interacting protein 3. The gene encodes a protein that mediates cell growth by modulating the c-Jun N-terminal kinase signal transduction pathway. The encoded protein may also interact with a large multi-protein assembly containing the phosphatase 2A catalytic subunit. Alternative splicing results in multiple transcript variants. [provided by RefSeq, Dec 2013] (NCBI Entrez Gene Database, 80342)
Link: https://ncbi.nlm.nih.gov/gene/80342
Set type: gene perturbation
Association: gene-gene associations by differential expression of gene A following perturbation of gene B
Measurement: gene expression by L1000 assay

Increased expression (250):
ID1, CXCL9, HOPX, AQP3, S100P, MMP9, CXCL13, MAP7, CCL19, LYZ, CD52, RNASE6, FGFR3, ADIRF, IL7R, IDO1, ARNT2, CD40, ADAMDEC1, MALL, UAP1, ACP5, SLC6A8, CTNND1, S100A8,
EVI2A, AKR7A2, CA2, TMEM106B, GJA1, CEACAM6, CHEK2, TMEM158, NTRK2, FST, FSCN1, CD9, USP7, CAMK2N1, PRKACB, RPS4Y1, NNMT, SDC4, TSPAN13, SPINT2, LY96, TFPI, FRZB, SYNGR3, CXCL14,
PCSK6, PLBD1, BCL11B, POU2AF1, DNAJA3, RAB13, GZMK, SLC39A8, CLEC10A, TOB1, NPY1R, PLPP3, LGALS2, ANXA10, LPAR1, PLK1, C1QB, C1QA, BIRC3, MXRA7, CDCA4, CXCL11, TGFB1, PMP22, JCHAIN,
CCL5, ZDHHC4, SPARCL1, IGFBP4, SUB1, SLC37A4, TMEM204, DCXR, CLEC7A, AMIGO2, CD79A, RAPSN, ALCAM, GZMA, VCAM1, SDC1, DNASE1L3, CD2, HLA-DMB, GREM1, CSTA, GNG11, LYPD3, ALG5, SLCO4A1,
FXYD3, MS4A1, CTSS, FBP1, GCHFR, GPRC5A, SPCS3, EHF, SH3BGRL, ID3, CHI3L2, PLA2G4A, MCUB, CHPT1, LTB, IGSF6, TSPYL5, TAX1BP3, KCNN4, KYNU, AGR2, CCNB2, C1orf54, PRDX4, RLIG1,
PRPS2, TRIM14, H1-2, RGS10, CR2, LY75, GIMAP6, NMU, TYROBP, COL6A3, ZNF274, CD3D, FYB1, NR1H3, ENPP1, ATRAID, SNX6, PEG3, CXCL10, FABP4, HLA-DQB2, MMP7, CAV1, SDC2, CBR4,
BIRC5, CD8A, NUDT1, BANK1, LTF, FTH1, GSTM3, SOCS1, OIP5, GLTP, HSD17B8, PKP1, CST7, NDN, SLC25A15, MMD, RHOH, CTSW, ERI2, HSD17B2, DCK, BNIP3, DPM3, ANOS1, MREG,
CCL21, PPP1R3C, LGALS13, CTSK, ADAT1, AMPD3, RAPGEF5, TSPAN8, STAP2, STXBP2, SIK1, STOM, PLVAP, TMEM14B, ADGRF5, AMD1, NPRL2, PTP4A2, PAX5, NUPR1, LITAF, PIP, HOXC6, KLHL21, SLAMF8,
TOR3A, AKR7A3, PBX1, TCIM, CTSH, ADCY3, LST1, SAMSN1, HAT1, CDCP1, CTBS, MARCHF1, GPX3, AXL, GALNT12, CYP26B1, PIGK, RPA3, FEZ2, PTPRCAP, CLU, FN1, SERPINB5, CPE, CCRL2,
GSTZ1, PRKCZ, PDE2A, ENG, PON3, RFTN1, HPGD, ZFAND1, RNASE1, ZNF185, DLGAP5, MS4A4A, VWF, MMP12, PTGES, G3BP2, GSTO1, PALLD, MYBL1, SLC31A2, ITGB3BP, DLEU1, CCR5, A2M, COL6A2

Decreased expression (250):
GAPDH, HSPA1A, MX1, CDH2, PUF60, MAMLD1, SOX17, STK10, EPHB2, SLC12A2, PPP1R15A, KHDRBS3, MPPED2, RALB, CXCL8, GAB2, SPON1, SPOCK1, SCGB1D2, CNOT4, KLF6, IFI27, MYOF, SCGB2A1, ASCL1,
CASP2, ADGRE1, PEG10, PNN, NOTCH2NLA, CHD7, HSPA12A, S100A11, E2F2, BTG2, RSRC2, GOLGA8A, AMACR, OXTR, ADAMTS5, EYA2, EGFL6, KLK11, SYBU, LGR5, PLCB1, PTN, CD200, CRABP2, KLK6,
MEIS1, PTPRE, PANX1, GREB1, NRCAM, ASRGL1, ATP1A2, TUBB2A, TNFSF10, FLRT3, ADGRL2, TWIST1, TGFBR3, EHHADH, POPDC3, ZDHHC6, FRY, MUC16, NPIPB3, PELI2, HNRNPAB, ADAM10, CES1, ST3GAL6, ASS1,
XIC, PTPRG, ALB, ERBB4, RPL10, AHNAK, PTPRD, SNCA, NOLC1, NCAM1, MCM2, PRUNE2, FGB, FOSL2, KLK7, EGR3, AIFM1, STK26, SPINK1, GAS7, KLK5, APOA1, C1QTNF3, EGR1, CFI,
TIMP4, IRF9, USP3, RSRP1, PLAGL1, BPIFA1, B4GALT5, AKR1C3, MX2, MAP2K5, LGALS3BP, AGPS, STAT1, TUBB2B, BCAT1, IFIT1, MVP, ME3, PHLPP1, TFF3, EMX2, VCAN, UCHL1, CADM1, CDK7,
CX3CR1, ITGB3, WFDC2, MATN2, SPATS2L, SPTBN1, NPAS3, CDH6, ABAT, SERPINA5, FGF9, F3, TMEM255A, PLEKHB1, UBR5, SPRY1, HLA-B, HNRNPA1, IFI6, KIF5C, TDRD7, ZFAND5, SNTB1, MSX1, GADD45A,
STXBP6, RAB6B, ADGRA3, DOK5, KLK8, REG3A, SGPL1, DMD, FAM110B, IL1R1, CCN3, NAMPT, IGF2R, MPDZ, GNAS, PIEZO2, AKR1C2, FADS3, CDK2, YWHAZ, MEOX2, CHST11, RORA, SCRIB, ENTREP1,
AZGP1, ANXA9, HLA-F, HSPA6, FHL1, DDX11, PKD1P1, CITED1, TARBP1, PITRM1, BCHE, PDGFRL, THSD7A, INPPL1, NCALD, FGG, PBX3, CASK, RAB11FIP1, FAXDC2, WNK1, FZD3, PELI1, PCBD1, DNAJB2,
PDZK1, TENM3, PKNOX2, GATA6, MAP3K1, DNAJA1, TPPP3, SERPINA3, OGA, APOD, SLIT2, KIF1A, SYT11, MEG3, FAM168A, CRYBG3, ELOVL2, SLC2A6, NOD2, TKTL1, CALCA, EIF4H, DDX17, GPM6B, IFI44L,
KIN, GLA, APOB, SERPINB2, GPC4, NECTIN3, CLPX, ATF4, IFITM3, NSG1, MAP2, HNRNPDL, ABHD4, LMCD1, APOC3, TNIK, AMDHD2, CXCL1, FGA, LRIG1, LRP4, TNFRSF21, PCLAF, C21orf91, IRF4
